Organism: Homo sapiens
Source: CM4AI KOLF21J CRISPRi Gene Perturbation Atlas, Harmonizome

Up-regulated genes (255):
CACNG1, CD68, STK24, GOLGA8N, CLEC1B, FCRL5, NPIPA3, HS3ST5, CEP89, SPINT3, LMOD2, MUCL3, ATF7IP2, KCNJ1, MCCC2, VWA3B, NOTCH2NLB, HES4, TMEM235, EPPIN, EML6, TPPP, GOT1L1, FBXO40, GUCY2D,
MAP6D1, NPFFR1, FZD1, NDUFA3, OOEP, TMEM132E, RTF1, TMEM191B, CLEC18C, SLC26A9, FYCO1, ASH1L, LKAAEAR1, TUBA4B, UNC5B, POU4F1, ADAMTSL5, RAB40C, C18orf63, ZSCAN5B, RPL39L, JAM3, C1orf162, CDHR2, DGKZ,
KYAT1, KCNA6, RGS21, VTN, TREML1, ALLC, AOC1, ANGPTL3, TBXT, LGALS4, PROP1, LIPN, OOSP1, CNOT12, DHX15, CAPN2, AMER3, GLT1D1, SLC34A1, PLCXD3, PAGE2B, ANGPT1, TAF4B, FAT4, NYX,
CLCA1, TMPPE, MB21D2, HNF1A, NR4A3, HTD2, DAPK3, KRT72, CKM, GPAT3, ASCL3, RASAL3, DRC4, CATSPER1, HNRNPCL2, GLT6D1, E2F4, GPR62, KCNA7, RAET1G, CDC20B, TSPAN32, CERCAM, BCL2L15, TMPRSS13,
RETSAT, MT4, FAM120B, ARHGAP36, OR9Q1, MINAR2, PAX6, AFM, ASAH2, MROH2B, CADM2, OR7C1, MAP3K7CL, PRR18, MPIG6B, MYEOV, MUC16, FOXI2, GDF6, PCDHB1, TNNC1, TPM2, FAM43A, PSD2, SERTM2,
OTX2, LGALS12, LRRC72, GMNC, NEU4, CFI, PRSS50, KCNH6, CGB7, NR2F1, SOX10, UBR3, MAP3K19, COL5A2, RAB3IL1, GLIPR1, ALAS2, SLX1B, TBC1D3L, OR52E6, ITIH6, CCDC50, OPRL1, PSCA, SMOC2,
DKK1, IDI2, IL22RA2, TG, SHE, RSAD2, PRRX1, MEIOC, CLEC12A, CCL25, KRTAP10-10, ZFAND1, IGSF6, CPM, MINDY3, RPS29, WNT2, GUCY1B1, CLEC19A, SLC10A6, ATP5ME, DNAJB5, LMO7, SLC25A34, LDHB,
EPX, TPR, CCDC198, HAPLN2, WNT2B, FOXP4, DTNBP1, HS3ST6, EVPL, PITX1, DNAH14, ENTPD8, SLX4IP, CD28, CATSPERD, CST1, GLTPD2, PCDHAC2, BBS7, ZC3HC1, USP38, MAMLD1, LRCOL1, CHRNA6, PRDM12,
BTC, SEC14L3, SKOR2, PKD2L1, CACNG3, DNAJC5G, ATP8A1, GPR146, GLDC, ATF5, EBLN1, TMEM139, P4HA2, P2RX1, CIAPIN1, SLITRK1, ZNF611, APOL4, TAS1R1, EBF3, TMPRSS4, ELOVL2, DLG4, OR52N4, GALM,
NUP42, BMP8B, SAAL1, KCNF1, SOX1, GFI1, MYL6, FBXO39, SLC22A9, RUVBL1, CHRM4, HHIPL2, ISM2, USP50, GOLGA6L4, FPR3, KCNK4, MAEL, BOLL, LRRN4CL, GCSAML, PCDHGB2, MAGEA8, KLK12, NKPD1,
FAM167B, LYRM7, F2RL3, SSX1, MYF5

Silenced gene: HOXB7
